MCF7 PRACINOSTAT 10UM 24H
Homo sapiens, Enrichr library Sciplex Drug Perturbation Signatures 2025

Set type: genes differentially expressed after treatment with a drug or compound
Resource: https://jaspar.elixir.no/

Up-regulated or higher (500):
AAK1, AAMDC, ABCB9, ABTB2, ABTB3, ACAD10, ACADSB, ACAP2, ACLY, ACSBG1, ACSL3, ACTG1, ADAMTS17, ADAMTS6, ADD3, ADGRV1, AFF4, AFG2A, AGBL4, AGMO, AGTPBP1, AKAP13, AKAP6, ALDOC, ALS2,
ANO10, APLP2, ARF4, ARHGAP26, ARHGAP9, ARIH1, ARL13B, ARL15, ARL6IP1, ARL8B, ARMH1, ARRDC4, ATF7IP2, ATG10, ATG4B, ATP1B3, ATP2B4, ATP6V0A1, ATP6V0B, ATP6V0D1, ATP6V1A, ATP6V1C1, ATP6V1D, ATP6V1H, BAIAP2L1,
BAIAP3, BBS9, BCAS2, BCKDHB, BOLA1, BSG, C1S, CACUL1, CADM2, CALCOCO2, CALM1, CALN1, CALR, CALU, CCDC186, CCDC47, CCDC88A, CCNYL1, CCSER2, CD81, CDKL5, CDON, CEACAM20, CEP112, CEP290,
CERS6, CFAP299, CGREF1, CHGA, CHKA, CLCN3, CLEC16A, CLEC4C, CLIP2, CLPTM1, CLU, CNNM2, CNNM4, COG5, COL26A1, CORO1C, COTL1, COX6A1, CPEB4, CPM, CRISPLD2, CRY1, CYP46A1, CYP4F2, CYTH3,
DACH2, DAD1, DBI, DCXR, DDIT3, DENND2C, DENND3, DENND4A, DFFA, DHCR7, DHRS2, DMXL2, DNAH3, DNAI1, DNAJC1, DOCK4, DPF3, DPM1, DUS2, EDA, EEF2, EEFSEC, EGFL7, EGLN3, EIF2B3,
EIF2S1, EIF4A3, EIF4EBP2, ELL2, EML4, EPPK1, ERBB4, ERGIC2, ESPN, ETV7, EXOC6B, EXT1, EXTL3, FAM117A, FAM120B, FAM234A, FARP2, FBH1, FBXL2, FBXO33, FDFT1, FGD6, FGF12, FHIT, FIRRM,
FMNL2, FRMD5, FRYL, FSTL5, FTCD, FTL, FYN, GABRB3, GBP2, GCAT, GCDH, GCLC, GCNT2, GDE1, GDPD1, GIPC1, GLCE, GLS2, GM2A, GMCL1, GNG7, GNS, GOLM2, GPATCH2L, GPR137C,
GPR155, GRB2, GRN, GSK3B, GYS1, H2AC6, H2BC15, H2BC5, H2BC8, H3-3B, H3C12, H4C8, HABP4, HADHB, HEATR5A, HERC1, HIP1, HLTF, HMGCR, HMGCS1, HOMER1, HSD17B11, HSP90AA1, HSP90B1, HSPA5,
HYCC1, HYCC2, IDH1, IDI1, IFT88, ILRUN, INAFM1, INSIG1, IRGM, ITM2C, ITPR2, JPT1, KCNN2, KDM5B, KIDINS220, KIF3A, KIF3B, KIF5C, KLHDC10, KLHL13, KLHL28, KLHL29, KNTC1, KREMEN1, KTN1,
L2HGDH, LAMP2, LDAF1, LDLR, LGMN, LIMA1, LMBR1, LMTK2, LMTK3, LPCAT3, LPIN1, LRP6, LRPAP1, LYST, MACROD2, MAGT1, MAP1B, MAP3K13, MAP3K3, MARCHF6, MARK3, MAX, MCCC1, MEGF9, METAP2,
MFSD8, MIA3, MICA, MICU1, MLF1, MORF4L1, MPP2, MT1X, MT2A, MTHFR, MUSK, MYH14, MYLIP, NABP1, NARS2, NBEA, NBEAL1, NCAM2, NCOA3, NDUFA2, NEK1, NME7, NOSIP, NPC1, NPC2,
NPTN, NR4A3, NR6A1, NRXN2, NRXN3, NSMCE2, NUBPL, NUP98, NXN, OASL, OS9, OSBPL8, OTUD7A, OTULINL, P4HB, PABPC1, PAG1, PALLD, PANK3, PARP16, PCBP3, PCDH9, PCLO, PCNX4, PCYOX1,
PDZD2, PEAK1, PEDS1, PHB1, PHF14, PI4KA, PIAS1, PIK3C2A, PIK3R4, PIKFYVE, PIP5K1A, PITRM1, PKM, PLAC1, PLCL1, PLD3, PLEKHB2, PLPP1, PMEL, POLN, POLR2L, POTEF, PPARD, PPFIA1, PPM1D,
PPM1E, PPP1R12B, PPP1R13B, PPP1R3A, PPP4R4, PRDX1, PRIM2, PRKCA, PRKCSH, PSMD6, PTGES2, PTPN1, PTPRN2, R3HCC1, RABGAP1L, RAD51B, RAD51C, RALGAPA2, RANBP10, RARS1, RB1CC1, RBBP5, RERE, RERGL, RILPL2,
RNASE7, RNF114, RNF19A, RNF216, RNFT1, RNFT2, RNGTT, ROBO1, RORA, RPL18, RPL3L, RPLP1, RPS16, RPS18, RPS21, RPS3, RPS5, RPS6KA5, RSU1, RTN3, SBNO1, SCD, SCGB1D1, SCPEP1, SEC22A,
SEL1L, SELENOP, SEMA4D, SEMA6C, SENP2, SENP5, SEPTIN6, SERPINB9, SERTAD2, SEZ6L2, SFTPA2, SGPL1, SH3GL3, SIRT2, SKIC3, SKP1, SLC16A10, SLC17A7, SLC25A21, SLC31A1, SLC35D4, SLC35F4, SLC38A12, SLC9A1, SLIT2,
SMYD3, SND1, SNX29, SOAT1, SORBS1, SORT1, SPAG9, SPATA17, SPTAN1, SPTLC2, SQLE, SQSTM1, SREBF1, SRGAP2, SSBP2, SSBP3, STAT1, STAT3, STK4, SYAP1, SYNGR1, TAF3, TAOK3, TASP1, TBCE,
TCN2, TDRKH, TENM1, TEX14, TEX2, TFDP2, TFRC, THEM4, TIMP3, TKT, TLE4, TMBIM6, TMEM135, TMOD2, TMPRSS9, TMTC2, TMTC3, TNFRSF10B, TOM1L2, TOP1, TOR1AIP2, TP63, TRHDE, TRIM2, TRIM37,
TUBA1A, TUBB4B, TUFT1, TXNDC16, TXNIP, TXNRD1, TYW1B, UBA52, UBAP2, UBE2H, UBE4A, UBL4A, UBR3, ULK4, USP15, USP49, USP8, USP9X, VCL, VDAC2, VMP1, VPS53, VPS8, VTI1A, WARS1,
WDPCP, WDR17, WDR19, WDR27, WDR37, WDR44, WDR47, WDR70, WSCD1, XPR1, XRRA1, YWHAG, ZBTB20, ZBTB43, ZCCHC14, ZER1, ZFAND6, ZFP90, ZHX3, ZKSCAN1, ZKSCAN5, ZMIZ2, ZNF277, ZNHIT1, ZSWIM6

Down-regulated or lower (498):
RAD21 BCL2 SMAD3 HMGB1 NRG3 IRS1 TLK1 HNRNPU COP1 AGR2 TMEM64 HDGF SCAF11 UBTF NEK7 ILF3 ARID1A GAPDH MACF1 IGF1R PRR11 RREB1 MAP3K20 ZNF609 MAVS
HIPK2 RHPN2 CTNND2 ZNF148 LPCAT1 MYH9 ECPAS STC2 XIAP ADNP ATXN2 PCSK6 ANK3 AVL9 TPX2 CSE1L NECAB1 CA12 EVL SRSF4 ERBB3 PRRC2C ANKRD11 GABPB2 AGO2
RNF115 INPP4B AREG SLCO3A1 ERBIN TET3 ADAR SPPL2A MDM2 LONRF2 PAWR SLC24A3 SMARCA4 SH3BP5 PARD6B PITPNC1 FAM120A PKP4 SENP6 RPS8 UBE2R2 MBNL1 SYT1 DST RSF1
DLG5 FOXP1 TCF12 YWHAE NIPBL ASAP2 DENND1A SLC7A2 TET2 ASPM PTPRK AMZ1 PGR SMIM14 DIP2B RPRD2 TP53 PTK2 ARFGEF1 ZFHX3 SULF2 DNMBP RBM47 SET PTPRJ
RBM39 PDE8A LPP TBL1XR1 THSD4 COX6C STAG2 DIDO1 BAZ2B BRWD1 CENPF HS3ST3A1 SCUBE2 DIAPH2 LLGL2 DDX6 PFN1 UBE4B UGDH PRC1 EHMT1 IGFBP4 BTBD7 GRHL2 CANX
TBL1X PRLR SP3 JMJD1C MYO6 ESR1 ATRX PPP2R5E TBC1D9 NOS1AP PDS5B EIF4B BPTF CUL3 B4GALT1 PRRC2B RPL30 BIRC6 AGAP1 TPM4 BCAS3 CCDC170 SOS1 KMT5B SGCG
PARD3 SHISA9 ADGRG6 HDGFL3 MED13L MYOF ARID1B ATAD2 PIEZO1 ZNF652 NT5C2 KANSL1 ACTN4 ZMYND8 KYNU PIK3R1 WDFY3 SAPCD2 KIF13A UBR5 JARID2 ZNRF1 CCSER1 GNB1 PHACTR4
PIK3CB FBP1 CDV3 CELSR2 NFIB APP PRKDC ADAMTS19 PDXK R3HDM2 PLCB1 BCAS1 REST DOCK1 RANBP17 ELAPOR1 MCCC2 HSP90AB1 SETD2 LARGE1 ANP32B MTCL2 ZMYND11 NPAS3 SLC6A14
ELP2 ITGB4 TUBA1B MAST4 NCKAP5 IQGAP1 SPATS2L MAP7 FCHSD2 CALCR TOP6BL TCF25 PHC3 HACD2 MACROD1 CELSR1 PLEKHA7 SYTL2 PHACTR2 PTPRF NSD1 SMIM44 TANC2 GPC6 GREB1
RMND1 SMURF1 SETD5 TRPS1 MAML3 ITPRID2 TSC22D1 NR2F2 EEF1A2 CD151 EPHA4 FNBP4 NRIP1 ZMYM2 STARD13 STRN3 MLPH AK1 XBP1 PTBP2 KDM3B NSD2 CXXC5 HMCN1 ACTN1
TRIP12 NCOR1 CUX1 PUM2 FUT8 HSPB1 TRIO WWP1 RGS6 SMC4 MECP2 BRCA2 DSCAM LRP10 RUNX1 RABL6 MALRD1 TMPO SRRM2 GNGT1 TPD52 CHD6 TRIM56 PMEPA1 FXYD3
TPD52L1 FOXO3 ABCC5 SLTM AKAP9 TMEM150C RALGPS2 LGALS3 CREBBP UTRN TMPRSS4 JUP PXDN ALCAM KDM2A MAP3K1 WWOX SH3D19 KAT6B CTNNA1 USP34 SYNE2 RAB31 EIF2AK2 FLNB
GATA3 GPHN FZR1 THRB BMP7 SVIL HNRNPF CYRIB SPIDR PKN2 IGFBP5 RPL15 ATXN7L1 BRCA1 ATAD2B LY6E NRP1 TMEM164 MSI2 MED13 TMCC1 EXOC4 MAP4 KRT8 KPNB1
EIF4G3 APBB2 ESRP1 GNA14 SDK1 PA2G4 RNF213 VPS13B RAB22A PATJ HNRNPUL1 HNRNPA2B1 PCDH7 NHERF1 BMPR2 EMP2 SMARCC1 ATP8B1 HECTD1 PACS1 NCOA2 ATXN7 CCND1 LRIF1 CBX5
IQANK1 PDS5A MIS18BP1 SRGAP1 TJP1 SEMA3C MKI67 PLCB4 DGKH LYPD6B NEBL RPS6 GNAQ UNK ADCY1 NF1 SLC39A6 NAV1 XRCC5 SACK1B CUEDC1 ANKRD17 DCDC2 STARD10 MAP4K3
OSBPL10 MREG ENO1 VAV3 SLF2 MTDH UBE2E1 CTCF AHNAK DIP2C TNRC18 BCAS4 MYO5C RERG SFXN2 PCED1B REV3L EIF4G1 HIF1A PRKCE ATP9A CLDN3 NPEPPS PHIP TOP2A
ACBD6 TENM3 GTF2I SASH1 KRT19 PBX3 CTBP2 ARTN PAN3 SLC25A25 LRP1B APPBP2 ENOSF1 KAZN FOXA1 SLC38A1 ZHX2 ASH1L GNAS GTF2IRD1 BRIP1 ABHD2 NUCKS1 SKA2 TFF1
TRIM33 SLC1A5 DICER1 ARID2 PTPRA ZNF638 NRCAM TRAPPC9 HUWE1 SPTSSB THOC7 COL4A5 RNASE12 GPRC5A SHANK2 HS6ST3 TUG1 SEPTIN9 BAZ1B CNKSR3 CACNG4 S100A10 BAZ1A TPT1 ZFR
NCOR2 TLK2 FGF13 LDLRAD4 NAALADL2 TRPM7 NMD3 GPD2 WAC ATXN1 NHSL1 PPP4R3A AOPEP GSE1 ARSG RHOBTB3 TUBB DSPP ARHGAP10 CLIP1 TAOK1 RMND5B LARP1 LARP4B DTNA
ELOF1 SIDT1 SIPA1L1 MB21D2 PLXDC2 EEIG1 CTSD FANCI ARFGEF3 PTMA XPO1 CYB561 FBXL17 VAV2 TBC1D5 PBX1 KRT18 IDH2 PTPRG CSDE1 GFRA1 YWHAZ RC3H1
